Organism: Homo sapiens
Source: Harmonizome dataset Carcinogenome Chemical Perturbation Carcinogenicity Signatures
Set type: small molecule perturbation
Association: gene-small molecule perturbation associations by differential expression of gene following small molecule perturbation
Measurement: gene expression by L1000 assay

Increased expression (1000):
HMOX1, DDX10, PTGS2, CXCL2, GFPT1, MTHFD2, GLRX, CTSL, WIF1, TXNRD1, SLC7A11, POLD4, HBA1, P4HA2, CCNA1, ARHGEF2, LOXL1, CCDC92, LARP6, TES, FYN, SQSTM1, PCK2, NUCB2, CARS1,
LOC128125814, ALAS1, CHAC1, LRP10, EDEM1, CEBPG, RAP1GAP, HYOU1, SLC1A4, VSIG2, GRB10, WFS1, DYRK3, TRIB1, ST6GALNAC2, HERPUD1, CDPF1, CHIC2, SLC3A2, LYPLA1-TCEA1, ABHD4, NIT1, ATF6, DNAJB2, FICD,
IFRD1, TRIB3, CXCL3, CCPG1, IGF2R, PRSS23, ARMCX3, MMP1, UGDH, PECR, ADGRG1, HMGCL, DNAJB9, GARS1, AARS1, TGIF1, NRBF2, FOXO4, INHBE, SARS1, SLC35A1, GTPBP2, VPS11, IGFBP3, SLC30A1,
MAP1LC3B, DYNLT3, TBPL1, PSAT1, ATF4, PHGDH, TRIP4, CASK, ABCG1, CYB5R2, FAM114A1, CSGALNACT2, NFE2L1, SLC35B1, SLC33A1, CSRNP2, NDEL1, UFM1, SYNGAP1, WARS1, HSPA13, NARS1, WIPI1, STX1A, BRAF,
OLAH, H1-0, ANKRD11, GABARAPL1, SSR3, TTC17, GCC1, STC2, CLDND1, CREB5, PMAIP1, STT3A, SYNE3, SEPHS2, ISG20, ETS1, TM4SF20, CANT1, TERF2IP, GNLY, PDGFA, MAP1B, COMP, SLC6A9, MYO5A,
POLI, NFKBIE, CST4, GNB5, ACVR1, PYGB, SPATA7, BAMBI, STX5, SLC2A10, ARMCX2, ZNF419, JHY, PPOX, TPBG, NRCAM, DHRS7, CFHR5, PSEN1, SLC47A1, ARMCX6, TSC1, IQSEC2, NUPR1, ANKRA2,
STX18, POC1B-GALNT4, CYP4F11, NCK2, DNAJC3, ALOXE3, CAMTA2, LIN7A, MBD1, RELB, G0S2, NMRK1, HGD, KIF3B, CD55, ASNS, HGSNAT, H2BC21, PTPRG, RBP4, CADM1, OPTN, ZCCHC8, CA6, PGPEP1,
TRIM8, UNC50, ANO1, FSTL1, RAB3GAP1, FBN2, FGF20, BDNF, UPP1, KCMF1, P2RX4, TM9SF3, SEL1L, PEDS1, HBB, PLAUR, TMEM127, COL5A2, XPOT, AP1G1, SUCO, RMC1, CST1, GID4, ZNF586,
SERPINB9, IRS1, SEC63, SPANXB1, WASHC5, MDM4, EIF4EBP1, WBP1L, IER3, PLCB1, RNF103, AICDA, DYNC1LI2, NECTIN3, PTX3, OSBP, ATP2B1, HTR2A, RAB8B, TMEM156, GPX2, FHL2, CDH12, AKR1C4, ANXA10,
SYT1, TMEM39A, ST3GAL1, MAN2A1, SAGE1, DECR1, PPP2R5A, SLC67A1, CD163, GLG1, TEX14, ABCA1, PLIN2, HAX1, ADAM17, RTCA, SCFD1, PRAF2, GSTZ1, ADH1A, EFCAB6, RAPGEF2, RAG1, TDP2, IST1,
PLSCR4, CYP39A1, EPHA4, UBXN4, IL1A, PRND, H2AC6, AMIGO2, TMEM47, NCF2, KIF1A, GMPPA, ZFP69B, DNAJC10, PEX19, TJP1, GOLT1A, MMAB, VAMP4, RIOK3, ECH1, TMEM260, CETN1, PHF21A, TUFT1,
RBM7, ZNF345, OTC, AVEN, LPGAT1, HAO1, SNX6, KDM6B, SERTAD3, BLVRB, TFE3, WBP4, TMPRSS3, IGF2BP2, SLC2A2, SLC1A5, KANSL1L, FOXA2, CDH9, RRAGC, RFX3, ITIH4, ITGA2, CMKLR2, DNAJC1,
SPG11, TRPA1, WDR7, TSG101, PDE1C, MARCHF3, PLPP3, RAB31, AGR2, LGALS8, NT5E, CFAP73, C6orf89, SULF1, IFI6, TRIM23, C8B, GALK2, PHYH, GSAP, MUC13, BCL2L2, ZMYM2, IGF2BP3, CSRNP3,
PYCR1, UBE2H, ULBP1, ATG2B, NMT2, CEMIP, PPP2R5E, PLEKHO2, AMPH, MT1M, SV2B, SERINC3, DEDD, AKTIP, EPB42, HBEGF, METTL22, CLCN4, ARID3A, ZC2HC1C, MYLK, COG5, TTBK2, UBA6, RAD50,
CHMP4B, COPB1, ZNF426, FZD10, SMIM10L1, AZIN2, ZNF415, TBC1D19, RPS6KA2, ITGA6, ZIM3, MSX2, COPG1, CYP2C8, UGT2B4, FOXG1, USP47, TFF3, ADAM9, OXSR1, ARCN1, ATF3, AKR1C1, F9, ODR4,
TRAK2, RALA, SEMA5A, CSRP1, TNFAIP6, ADAMTS6, PLPP2, TWF2, CDCP1, HSD3B2, PPARG, GPATCH2L, TRIM5, VEGFA, PTPN21, SUPT3H, STXBP2, CALCOCO1, CXCL5, PLPP6, KRT83, GNPAT, CALU, FKBP9, WNT2,
STAG3, SPSB1, RAD17, MKNK1, DMRT1, BTG1, RNF39, NABP1, FKBP14, TAPT1, NNMT, GOLGA1, RAB32, ARL4D, SYN2, CASP2, SOX3, PON1, NCSTN, TCP11, UNC5B, LCK, LPAR1, SLC35D2, GOLGB1,
ZNF516, RB1CC1, STX8, ZNF235, TSPOAP1, RAB11FIP2, ZNF222, DLX5, ANGPTL3, ACTMAP, SLC38A2, VGLL4, EIF2AK3, USO1, TRIM16, PAPPA2, ADAM2, EGR3, OARD1, BSN, SERPING1, ARSJ, SLC17A2, SLC17A3, NIBAN1,
HHIPL2, ALDH6A1, ITPR2, EIF5A2, ACOT13, EGR1, NUP58, TMC7, RND3, S100A12, HIVEP1, MTCH1, NFE2L2, STAMBP, PDCD1LG2, F13B, ADM, SCN8A, CST2, KLF13, KLHL3, SLC38A1, GDPD2, HSPA5, SGPP2,
FUT1, KIFAP3, WNT11, ETHE1, HAL, YIPF1, TRHDE, COPZ2, ETFDH, ITSN2, ARL8B, PLA2G2F, ERMAP, FGA, TEK, TNKS, EPRS1, IFT88, COLEC10, ANG, SBNO1, CABYR, CUL5, PTPRE, AGTR2,
SLC25A20, CRLF2, MYRIP, MYCT1, ADAMTS8, TENM3, SPATA17, IRF9, SEC24D, AHSP, TMEM242, AGPAT4, MMP2, FHIT, TMEM140, GREM1, CTNNA2, MAFG, PBLD, FOS, DNMT3A, OR10H3, TRIM31, ZNF154, TXNDC15,
SLC39A14, COPA, NR1I3, KCNJ9, TDO2, SLCO1B3, LRAT, FDX1, WDR19, FRMPD4, EFEMP2, YIPF4, COL5A1, GADD45A, OSGIN1, FNDC3B, BCAS4, PSG5, VEGFD, KIR3DL1, TNFRSF10D, HAO2, PID1, OR1E1, CEP57,
ALDH2, UBQLN3, KDM5A, CNKSR2, ALAS2, MLLT11, STON1-GTF2A1L, TNN, KRT86, KIR2DS2, GORASP2, CLIC4, HDLBP, CHD6, PSD3, PRH1-TAS2R14, KIR2DL4, ERAP1, KIZ, UBXN7, SCGB1D2, PAH, COL5A3, PSORS1C1, RIPPLY3,
IL26, PGR, TXLNA, SPRYD7, PIEZO2, CLDN14, BSDC1, LPAR4, SCCPDH, TCHH, DLGAP4, SERPINB8, STRN3, CCS, ZFAND1, TIPARP, CIRBP, SHC3, PRSS16, USP6NL, GCC2, PYHIN1, GABRR1, KCNN3, DDHD2,
BAG4, GON4L, PTPN1, DENND4A, CCT6B, UBE4A, KCNV1, CRYZL1, MKRN1, DMTN, PLGLB2, OSBP2, GK, B4GALT4, IDUA, NAMPT, ZNF254, CCDC68, PLA2R1, SLC16A10, SENP7, AFM, ADAM12, USP9X, SMURF2,
INHBA, TSBP1, PHF20L1, SIAH1, CABP1, MICAL2, SLC20A2, RCAN1, NSUN3, SIK3, LECT2, ST6GALNAC5, LRRC49, PRKACG, MID1IP1, PPP2R1B, IL37, MTO1, PPP1R16B, CYLC2, PSG2, NOS1AP, IL12B, CTAGE8, RRAS,
ZNF280D, CFAP68, GCLM, TSPAN5, SMAD2, CNTNAP3B, LHFPL2, FNDC3A, PCDHB8, ADH6, N4BP3, F2RL2, CRHBP, GALC, PIGV, RCBTB2, ZFAND3, PGM3, TIMP2, KDM4D, YIPF3, TBX4, PPP3R1, EMILIN2, FGB,
SULT2A1, FGF13, EDNRA, PRDM14, GYPB, ITCH, PPP1R9A, TXK, DNAI7, ART4, CFHR3, SCARF1, LY96, EPAS1, GYPE, EDN1, SLC27A6, B3GALT1, SLC22A11, RAPSN, TNFSF11, TOR4A, KRTAP2-3, ABCB11, FAM168B,
FBN1, AKIRIN1, RNFT1, UBE2Q1, BCL9, KIAA0319, DIAPH2, THRAP3, MSX1, LDHAL6B, MMP13, PCDH8, CFHR2, AMELX, SH3GLB1, TCF12, SEC22B, CYP11B2, THY1, ZNF134, FKBP1B, VPS13B, DIXDC1, XIAP, KLK14,
ZNF674, TBL1X, SEC62, RABAC1, FOXH1, HECTD4, DAZ2, ZNF286A, PLG, MAGED2, PIWIL1, RHOF, AKAP3, VPS37C, TCEAL2, ACTR8, DRAP1, OSGIN2, TRIP11, MYO9A, AADAC, WHR1, ZBTB22, CYRIA, IL20RA,
CEBPD, APBB2, DNAJC28, YARS1, CRISP2, LUZP1, MBL2, TNFSF15, ATP9A, GPC1, TAC3, PTPN4, SNX19, LOC124905743, MFAP3L, POPDC3, NSD3, SNCB, MAP4K4, CTBS, SEMA4A, NGLY1, CCDC144A, BCL10, SLC38A4,
SLC50A1, ATM, OPRK1, CCT8L2, PPWD1, CDK17, CHRM2, KCNK1, NEUROD6, PTPN22, MAPK6, RUNDC3A, SIRT1, NPC1, FNDC4, MS4A5, GRM3, CNTN2, ZNF91, CELF3, EGFL6, NTRK2, FCN3, ZNF14, LY6H,
B3GNT3, NDUFS2, ZNF548, GPR19, METTL25B, RBMXL2, MYH4, ZNF214, RAP2B, HNF4G, PTPRM, PROZ, UAP1, ZNF362, MEX3C, DLGAP2, KIR2DS4, ZC2HC1A, CYP3A7-CYP3A51P, ATOSB, R3HDM4, MMP12, PVRIG, SHANK2, RPS6KA6,
GRPR, SLC35F5, HSD17B3, THSD7A, SHC1, PKP1, PCK1, SLC35A3, CACNA1C, BBS9, MTUS2, KMT5B, ZNF550, MPPED2, MANSC1, GJB4, CLIP1, MOSPD2, ACRV1, WIPI2, PLPBP, UBE2L6, KLRF1, TAS2R10, APOF,
NEBL, HS1BP3, GIPC2, SHMT2, RNF34, HRK, IDO1, SEPTIN4, TAX1BP1, LRRC2, CYP26A1, PRKRA, FECH, MAFF, EMC3, FGF4, KLRD1, LILRB5, CYP4F3, LOC102724560, MAP2K5, KDM4A, CEP112, SLC12A5, NPY5R,
LCE2B, MYF5, ZBTB10, DGKA, ATMIN, ARHGAP26, NPHP1, ADARB2, TERF2, SIK2, KCTD5, ECI1, DDAH2, SYNDIG1, GABRB1, ABCA12, ARHGAP24, RNF170, RUNX1T1, TRAM2, PFDN2, RIPK2, SCN3B, CNGB3, TRPC4,
USP3, CAB39L, TRIM37, HYI, NPPA, PCDHA6, DNASE2, EIF1, KLF3, KRT38, HPR, ZNF81, CERK, PPP1R15A, TARS1, HID1, ALDOB, RBBP5, RDX, TMUB2, CCDC87, CDK5RAP3, PPP1R13B, MROH9, FGFR1,
IER2, PHF24, LOC122526780, PLXDC2, GCM2, FAM174B, NECTIN2, SPATA2L, RASSF9, PSG3, LRRC32, ZNF208, FTL, DNAI4, MLPH, C1RL, P2RX3, CRAT, KIF5A, CHFR, ECE1, CHRNB3, RAPGEF4, EPHX1, SPO11,
MAGEB3, C5AR2, RNF41, EML2, KCNA2, RORC, NEK1, WWC2, TTC21B, ENPP1, CDC16, PCSK1, ZNF212, ZXDB, TMEM59, OCLN, VEZT, AVPI1, CABP5, C8A, ZMYM5, UNC13A, INTS6, LOC114841035, ANKRD7,
KRTAP1-3, BMP4, AP4E1, FBLN2, ADGRG3, PBOV1, ARPP21, IQSEC3, DYNC1I2, RBP3, NAB2, RAG2, RNF10, BRINP1, GNAI1, IQCB1, CAVIN3, SELENBP1, ITGB4, CYBB, TNFRSF12A, FOXF1, ZBTB38, RNF13, TCP10L

Decreased expression (1000):
PCNA, C1QBP, POLE2, PLK1, CDC45, BZW2, UBE2C, CD320, TMEM109, TRAP1, MSMO1, DCK, UQCR10, CDK4, S100A4, MCM3, PARP1, FDFT1, INSIG1, HMGCS1, NSDHL, STMN1, ALDOC, HSPB1, CDC20,
PAFAH1B3, NUP85, KIF20A, MRPL12, NUP93, CCNA2, SUV39H1, UBR7, HADH, MCM5, FEN1, GINS2, TRIP13, RFC2, SH3D19, BID, RGS2, MCM6, BACE2, ASF1B, MYBL2, OAT, ELAC2, FABP5, TLCD3A,
CDK1, POLA2, MCM7, RPA3, CYCS, HSPA8, NT5DC2, MYC, BIRC5, SNRNP25, COG7, CHAF1A, HOXA5, PSMG1, SIGMAR1, MRPS2, PRPF4, DNMT1, SLC25A10, CENPM, HMGCR, TOP2A, PSRC1, B4GAT1, TARBP1,
CCNB2, TUBA1B, POLR2H, MAD2L1, BRCA1, MCM10, GEMIN4, SNRPD3, G3BP1, IDI1, SDHB, SGK1, ACLY, GINS3, SNRPA, POLR3K, SRSF2, MAPKAPK3, NOP16, POLR2F, KIF18B, PUF60, DHFR, MYCBP, HDAC2,
CHAF1B, NHP2, CCNF, DPH2, POLR2L, TSPAN4, KIF14, EXO1, VRK1, ADI1, GYS1, ELOVL6, DTL, POLD1, NDUFS3, DSN1, PGAM4, TATDN2, DEAF1, HSD17B11, BAG3, AMDHD2, TSPAN3, SOAT2, GINS1,
CDK2, MCM4, KIF11, NME4, QPRT, CDCA4, TCTN1, ACOD1, HSPE1, TCERG1, TSPAN6, TCOF1, RUVBL2, CDT1, DHCR7, DCTPP1, TCTA, RBM14-RBM4, LAPTM4B, SQLE, EXOSC4, ERCC6L, DHCR24, ABCE1, NCAPH,
CDCA3, RRS1, HAUS7, CDC7, UNG, PYDC1, TTI1, RUVBL1, RFC3, TOMM6, IPO4, FAM216A, AKT1, HAT1, XPO1, IFRD2, HNRNPA2B1, CYP51A1, MRPS7, SNU13, TDP1, YKT6, MSH2, TUBA1C, RPIA,
PAQR4, SESN1, NELFCD, TMEM97, LAS1L, MLST8, PALB2, DSCC1, GPD1L, MIS18A, CA9, TRMT2A, GMNN, GEMIN6, NME1, ATP5MC1, WDR77, PA2G4, RALGDS, ATP13A1, MYO19, NIPSNAP1, HMGB2, PYCR3, SYNE2,
NUP62, CLNS1A, NAT10, SLC29A2, XRCC6, SNRPD2, SNRPF, SRSF7, NASP, SRMS, ATRIP, CENPU, NOLC1, SLC2A6, SPC25, AURKA, LSM3, PWP2, IARS2, MVD, RACGAP1, SREBF2, PBK, NUSAP1, CRYZ,
PAGR1, PMPCA, LRIG1, SNRPE, PPM1G, CS, MRPL16, TUBA1A, SF3B3, LBR, NAA10, FOXM1, TIMELESS, CCNG1, ACACA, MDH1, MRPL3, JPT2, FAAP100, POLE3, TACC3, DDX39A, IDH3G, CBX3, RMI1,
POLA1, AAAS, GTF2A2, PCCB, CCND3, RBL1, POLK, CBR3, MCRS1, UBXN8, PPIH, FXN, DCLRE1B, WDR18, NUP210, UXT, TROAP, LOC112694756, MRPL17, SCARB1, HSD17B7, NCLN, LMNB1, NSMCE4A, PCNT,
DAG1, PUS1, POLR1A, TMX1, ATAD2, CLTB, KIF4A, UCHL5, PDSS1, PSME3, RANGAP1, RRM1, SLC25A5, TK1, RNPS1, ABCC4, ORC6, CLN6, CENPA, FASTKD3, GTSE1, SPPL2A, WDR3, HNRNPF, CLUH,
GNB1L, TRIM28, LSM6, FANCA, PRPF31, GPS1, FAM174C, LSM5, PTGES3, HYAL2, TSEN2, COX16, HEATR3, FANCI, PFAS, CISD1, FAM32A, TUBG1, FBL, AUNIP, ATP5MC3, CHRNA5, ATP5F1D, PGRMC1, DDX49,
FJX1, GALNT14, MYBBP1A, NDC1, PGM1, TYK2, SNRPA1, DUT, NPM3, PSMB3, MCAT, CSE1L, ENTR1, COLGALT1, KIF22, UBE2G2, LGALS3BP, UBAP2L, NDUFB6, RRP1B, DLGAP5, NPLOC4, TIMM10, CPNE3, TPX2,
FN3KRP, ATP5PF, LSM4, DNAJC5, BCS1L, CETN2, SPDL1, NOL8, WDR12, NTHL1, DERA, DUS1L, GCN1, ALDH18A1, SDHAF3, CENPX, BTBD1, MRPS34, ABHD11, IRX5, OIP5, TBC1D10C, ATAD3A, HARS1, NCAPG2,
ZWINT, LAGE3, NOC2L, CKLF-CMTM1, PCYT2, YTHDF2, SLIRP, G6PC3, FGFBP1, TOMM22, NOP56, CLPB, MICA, AHCY, SRRD, DNM1, HNRNPR, CCT6A, ADISSP, TTLL12, LSM2, CDC6, SLC25A1, RRM2, SRSF3,
CYREN, DDX54, COASY, NEIL3, LSM7, DNTTIP2, NUP160, NLRP2B, NUP205, AKR7A2, POLD2, AKAP8, CKAP2, SCD, ACYP1, GRSF1, RAD51AP1, SINHCAF, CHERP, FUS, KIF15, TFB2M, THEM6, GEMIN2, NCAPD2,
HNRNPAB, HDHD5, QARS1, PIMREG, NDUFA7, PNPO, MCMBP, SHMT1, ARHGAP15, NME2, RAD54L, RPL26L1, IMPDH2, ZNF207, HNRNPM, NUP43, HIRIP3, CENPS-CORT, DTYMK, ZBTB24, CCNB1, HDAC3, COG2, MAP3K6, CTNNAL1,
POLE, PCLAF, LDHB, DBF4, BOP1, NLE1, SUPT16H, BRIX1, GTPBP8, RTL10, PRCP, CENPN, EIF4A3, TSNAX, RFC4, RFX5, CSK, URB2, CCT7, DFFB, EIF4E, EMC8, TMEM14A, NUP155, DNAJA1,
CROT, MGST2, NCAPD3, CDC25A, BARD1, RAN, TSFM, GLO1, P3H4, ATP5F1B, CAPRIN1, CABIN1, SLC43A3, MTHFD1, WRAP53, AURKB, TOMM40, RGS1, VDAC1, TUFM, POP5, FKBP5, DEK, ARHGDIB, DKC1,
RABL6, PRMT1, PRPF19, ADAMTS3, NOAZFP, CDCA8, MRPL39, TFDP1, FARSA, SMARCA4, YEATS4, TSPO, RFC5, HOXA4, RCC1, BCL7C, PHB1, TOMM34, TIMM8A, PPP1R8, EXOSC9, PSMD3, TIMM23, SLC5A6, WEE1,
TMEM106C, CHEK2, MDC1, MRTO4, IPO7, XRCC3, MVK, RRP9, APRT, HMG20B, RBMX, TRIM32, C1GALT1C1, TIMM13, NKRF, BAZ1A, SLC25A11, ITGB3BP, NDUFA1, TUBGCP4, ALG6, USP19, ALG8, TMT1A, CERS1,
TMEM160, RTCB, ICMT, FASN, THAP11, APEH, HMGN1, TRMT5, ASPM, BANF1, MEIS1, KRT13, PES1, HNRNPD, LCMT2, MPC2, CORO1A, GALNT11, RPP30, ITGAE, EVL, EXOSC5, EIF3K, CCDC86, NPM1,
CNNM3, SNX10, DAZAP1, COQ3, PSMB10, SNRPG, TMEM161A, POLR2K, CDKN3, RAB5C, PRKDC, SMARCB1, STX10, PSMA2, FCER1A, MED15, SNRPB, SLC27A5, PPP1R14B, MRPL23, SS18L2, CGREF1, HMMR, BCKDK, NYNRIN,
SSRP1, SMARCD2, PRC1, MGA, TRA2B, PCMT1, GNPDA1, PIK3R4, SERBP1, DNPH1, TRIP6, RPP25, B3GAT3, ENG, SCAP, POLR1G, FANCG, AP1B1, STOML2, ELAVL1, SEMA4D, CKS2, MEN1, PNPLA3, DNAAF2,
ZDHHC24, MRPS27, RNASEH2A, FHOD1, CAPN15, GTF3C4, CCT2, PRCC, AHSA1, AKR1B1, PAICS, ZNF274, MAZ, HJURP, MRPL4, CCT8, MRPL34, PDCD11, SLC1A3, DHRS11, RCC1L, RPS26, BORCS8, GRPEL1, KIF23,
TEDC2, LMBR1, NCAPG, HERC6, CSTF2, WDR74, RPP40, KAT2A, DUSP2, VARS1, SUMO2, DGCR6L, RPL23, SMARCE1, HSP90AB1, NETO2, PEX3, RSAD1, GART, POLM, E2F1, BICD2, FAT2, PPRC1, UQCRC2,
PYGL, PXMP4, MDN1, RPS27, NELFB, RBBP4, RITA1, CBX5, KDM1A, NDUFA8, COL9A3, AIFM1, RPS11, PLS1, SF3A1, APOBEC3C, SMPD2, HACL2, TCTN3, DONSON, GRAMD4, DDX28, USF2, MAK16, UBAC1,
SNRPC, FOXRED2, SIVA1, SLC26A6, PTTG1, SCML1, CCT5, ARHGAP19, TSR1, QTRT1, TUBB, NPR2, SKIC8, RPL12, TMEM187, MSH6, BLM, TUBB4B, GADD45GIP1, AK2, HMGN2, TMPO, PCIF1, HNRNPDL, EIF3M,
SHPK, TEAD4, PHB2, MORC3, ARMC6, EMP2, PAXIP1, HSD17B10, CRIPT, TTK, MAGI1, BLTP2, SMC4, THOP1, DNAJB1, JAG2, RPS6KA1, IGFLR1, RPL36, NUP107, HS6ST1, SHQ1, NXT1, EIF4G1, TSEN34,
PUM3, MKI67, DEF8, ATAD5, GMIP, REEP5, ADRB2, CAB39, CSNK1G2, NDUFA3, DDX11, ESRP2, CDC25C, TWNK, RYK, ATOX1, PRR5, H2AX, PRPF38B, RPS6KA4, UFD1, TOMM20, ASCC2, ENO1, DHX30,
FBXO5, ARHGAP11A, RIPK4, CCDC51, HMGB1, CFAP20, CD58, OXA1L, ABHD14A, EXOSC2, RPL29, VAV3, RPL35, CAND1, PCYOX1L, TUBA3C, RPL23A, DDB2, ATP5PO, CDC42EP4, LDLR, TFAM, NUDC, SUMO4, RNF167,
NDUFB3, HNRNPA3, SRRT, PNKP, DHX9, H2AZ1, UMPS, NCBP2, EBNA1BP2, SMARCD3, DDX46, GAR1, IDH3B, NIP7, ANAPC1, DEXI, STIL, KIFC1, CLPP, EIF3D, LPIN1, DDX19A, PRRG4, DBR1, VBP1,
NUP133, AQP3, BATF3, GLB1L2, TBL3, GRWD1, FKBP10, PARP2, EEF1A1, SOCS5, MMS19, CSAG2, SPAG5, RSRC1, DCTN5, ATP1A4, SMNDC1, RPS3A, MLF1, TM7SF3, SARS2, PUS7, GAMT, DENND2B, XPO6,
PSME1, SLC7A6, OAS3, CAAP1, CTPS1, GNL3, RACK1, HOXC6, CPVL, CTDNEP1, LARS2, MED24, RLIG1, TEX10, NDUFS6, TMEM177, RPS15A, ZNF692, FIRRM, RRP7A, ANAPC15, COQ8A, RPS28, TMEM33, PDHB,
MAP3K14, PTGER4, CCNE2, HOXC4, DDTL, AFG3L2, SHCBP1, HSPBP1, KANK1, PRMT5, NUDT1, MGP, PTBP1, CUTC, RHOT2, SUZ12, FASTKD4, ABCC5, PRR15L, CLASRP, CTNNBL1, FKBP1A, CALD1, WT1, MAGEA10,
PRDX4, BLMH, USP39, ABT1, GCSH, KNTC1, RPS2, RPL27, CENPI, TTF1, SLC25A46, SZRD1, PDE9A, EGLN1, PRR7, COMMD9, COMMD1, RPL41, ENTREP3, ATP5ME, UTP3, RPL32, SRSF8, DDX24, ERG28,
WDR4, RPS18, AK8, KRT15, SYPL1, PSME2, INTS11, SAC3D1, GDE1, ACTG1, FLNA, ESPL1, RPAP1, GGA3, NADK, HSPA14, SFI1, CHMP6, COQ2, XRCC5, ECSIT, CCT4, GSTP1, HSPA4L, BORA,
ZNF106, DNAAF5, ECHS1, TRMU, CENPC, TAF7, ACSL3, EML3, PIP4K2B, SOD1, CITED2, CACYBP, CD69, PCBD1, ARL10, FRAT2, COX7B, NPC2, POMGNT1, MATR3, RPS10, RANBP1, NIF3L1, SF3A3, SSNA1,
ENDOG, ILF3, RPLP2, VAMP7, TSPYL1, POLR1B, B2M, SUMF2, HSD17B12, SLC19A1, HTRA2, SUB1, PPIA, RPS24, RUSC1, PFKM, MRPL46, TMED1, TCP1, VEGFB, RPL11, MRS2, UCKL1, CIC, PPIF

Gene set: CRCGN016_MCF10A.WT.HP_24H:P10
leucomalachite green 98.86 um perturbation at 24 h in MCF10A.WT.HP (Carcinogenome)
